Gene list: LJP008 HCC515 24H-MK-1775-3.33
Species: Homo sapiens
Database: Enrichr library LINCS L1000 Chem Pert
Set type: genes differentially expressed after treatment with a drug or compound
Resource: https://clue.io/

Up-regulated or higher (96):
ALOX5, ANP32E, ARID4B, ATF3, AURKA, AZU1, BIRC3, BTG1, BTG3, CCL2, CCL5, CCNB2, CDC25B, CDCA4, CDK1, CDKN1B, CDKN2AIP, CENPE, CIT, CLK4, CSRP2, CXCL14, CXCL5, CXCL8, CYP1A1,
CYP1B1, DDIT3, DLGAP5, DUSP3, E2F2, ETNK1, EZH2, FXYD2, GADD45A, GEM, GPATCH8, H1-2, H2AC6, H2BC12, H2BC12L, H2BC5, H2BC9, HLA-DQA1, HMG20B, HMMR, HNRNPH1, IGF2BP3, KCNJ15, KDM3A, KHDC4,
KIF20A, KLK11, KRT14, KRT17, MARCHF6, MGAM, NCAPG, NEK2, NFKB2, NKX3-1, NRIP3, NUSAP1, PAPOLA, PCP4, PIK3R3, PLEKHB2, PMAIP1, PPP1R15A, PRC1, PRPF4, PTTG1, RACGAP1, RAE1, RELB, RGCC,
RIOK3, SCGB1A1, SEC22B, SNX11, SQSTM1, STK17B, TBX2, TCN1, TESC, TIPARP, TKTL1, TM9SF3, TNFRSF10B, TPSB2, TSC22D3, TUBB2A, TXNL4B, WASHC4, YBX3, YKT6, ZNF274

Down-regulated or lower (99):
- ACAT2 (acetyl-CoA acetyltransferase 2)
- ADH1B (alcohol dehydrogenase 1B (class I), beta polypeptide)
- AEBP1 (AE binding protein 1)
- AHSG (alpha 2-HS glycoprotein)
- AKAP1 (A-kinase anchoring protein 1)
- AMIGO2 (adhesion molecule with Ig like domain 2)
- AOX1 (aldehyde oxidase 1)
- APOA2 (apolipoprotein A2)
- C1orf115 (chromosome 1 open reading frame 115)
- CALD1 (caldesmon 1)
- CAMK2N1 (calcium/calmodulin dependent protein kinase II inhibitor 1)
- CCNE2 (cyclin E2)
- CD200 (CD200 molecule)
- CD44 (CD44 molecule (IN blood group))
- CDH2 (cadherin 2)
- COL11A1 (collagen type XI alpha 1 chain)
- CPB1 (carboxypeptidase B1)
- DACT1 (dishevelled binding antagonist of beta catenin 1)
- DARS1 (aspartyl-tRNA synthetase 1)
- DDIT4 (DNA damage inducible transcript 4)
- DKK3 (dickkopf Wnt signaling pathway inhibitor 3)
- DNAJA3 (DnaJ heat shock protein family (Hsp40) member A3)
- DPYSL2 (dihydropyrimidinase like 2)
- DUSP6 (dual specificity phosphatase 6)
- EEF1A2 (eukaryotic translation elongation factor 1 alpha 2)
- FABP1 (fatty acid binding protein 1)
- FABP4 (fatty acid binding protein 4)
- FASN (fatty acid synthase)
- FHL1 (four and a half LIM domains 1)
- FLRT2 (fibronectin leucine rich transmembrane protein 2)
- GALNT12 (polypeptide N-acetylgalactosaminyltransferase 12)
- GLIPR1 (GLI pathogenesis related 1)
- GREM1 (gremlin 1, DAN family BMP antagonist)
- HEPH (hephaestin)
- HLA-DQA1 (major histocompatibility complex, class II, DQ alpha 1)
- HSPD1 (heat shock protein family D (Hsp60) member 1)
- ID4 (inhibitor of DNA binding 4)
- IGFBP5 (insulin like growth factor binding protein 5)
- IGFBP7 (insulin like growth factor binding protein 7)
- ITGA6 (integrin subunit alpha 6)
- ITM2A (integral membrane protein 2A)
- KLF9 (KLF transcription factor 9)
- KRT8 (keratin 8)
- LDLRAD4 (low density lipoprotein receptor class A domain containing 4)
- LMO2 (LIM domain only 2)
- LOC100505650
- LPIN1 (lipin 1)
- LRP8 (LDL receptor related protein 8)
- LTBP3 (latent transforming growth factor beta binding protein 3)
- MBP (myelin basic protein)
- ME1 (malic enzyme 1)
- MFAP5 (microfibril associated protein 5)
- MN1 (MN1 proto-oncogene, transcriptional regulator)
- MSH6 (mutS homolog 6)
- MT1F (metallothionein 1F)
- MT1M (metallothionein 1M)
- MTA1 (metastasis associated 1)
- MXRA5 (matrix remodeling associated 5)
- MYH10 (myosin heavy chain 10)
- NPDC1 (neural proliferation, differentiation and control 1)
- NT5E (5'-nucleotidase ecto)
- NUAK1 (NUAK family kinase 1)
- PDGFRA (platelet derived growth factor receptor alpha)
- PDP1 (pyruvate dehydrogenase phosphatase catalytic subunit 1)
- PHACTR2 (phosphatase and actin regulator 2)
- PLSCR4 (phospholipid scramblase 4)
- POLG2 (DNA polymerase gamma 2, accessory subunit)
- PRKACB (protein kinase cAMP-activated catalytic subunit beta)
- PROM1 (prominin 1)
- PRRG1 (proline rich and Gla domain 1)
- PSAT1 (phosphoserine aminotransferase 1)
- PSD3 (pleckstrin and Sec7 domain containing 3)
- PTGIS (prostaglandin I2 synthase)
- PTPRD (protein tyrosine phosphatase receptor type D)
- PUS7 (pseudouridine synthase 7)
- RARRES2 (retinoic acid receptor responder 2)
- RELN (reelin)
- SCD (stearoyl-CoA desaturase)
- SERPINE2 (serpin family E member 2)
- SLC16A7 (solute carrier family 16 member 7)
- SLC29A1 (solute carrier family 29 member 1 (Augustine blood group))
- SLC38A2 (solute carrier family 38 member 2)
- SLC39A14 (solute carrier family 39 member 14)
- SLCO4A1 (solute carrier organic anion transporter family member 4A1)
- SPRY4 (sprouty RTK signaling antagonist 4)
- SYNJ2 (synaptojanin 2)
- TBC1D4 (TBC1 domain family member 4)
- TCF4 (transcription factor 4)
- TCFL5 (transcription factor like 5)
- THBS2 (thrombospondin 2)
- TMEM97 (transmembrane protein 97)
- TPM2 (tropomyosin 2)
- TPM4 (tropomyosin 4)
- TRAF5 (TNF receptor associated factor 5)
- TRIB2 (tribbles pseudokinase 2)
- TSPAN12 (tetraspanin 12)
- TSPAN7 (tetraspanin 7)
- VCAN (versican)
- ZFPM2 (zinc finger protein, FOG family member 2)
